Organism: Homo sapiens
Source: Harmonizome dataset LINCS L1000 CMAP CRISPR Knockout Consensus Signatures
Set type: gene perturbation
Association: gene-gene associations by differential expression of gene A following perturbation of gene B
Measurement: gene expression by L1000 assay

Increased expression (250):
CXCL9, JCHAIN, WT1, CXCL10, CXCL11, SRC, PDZK1IP1, NTS, GZMK, NPEPL1, LGALS2, HOXB2, SLAMF7, SELL, MAL, RNASE6, FXYD2, ADAMDEC1, ALDH7A1, APOBEC3G, RGS1, TPM4, TARP, ACP5, MDFIC,
LCN2, PLAAT4, CD8A, AKR7A2, TNFSF10, ACP3, DEPTOR, IDO1, CD48, STAT4, KLK8, GZMA, CSGALNACT1, ATP6V1D, CASP1, NETO2, QPCT, CD2, PRKAR2B, RAB38, LPAR6, SLC3A1, CD3D, RNF144A, S100A8,
SAMSN1, PTGER3, EIF1AY, C7, ITGAE, CTSS, WASHC4, CCL5, RNF167, EVI2A, PRKCB, NPR3, AMD1, IL18, FGL2, SPINT2, LSM5, LXN, SCNN1A, BCL11B, TCF21, MMP12, CXCL13, LBH, GREM1,
KLK6, PRKCI, FOLR1, CXCL12, SST, MGAM, SERPINE2, KLRB1, CAPG, ITGA4, TADA2A, ITK, CPB1, IL2RG, PCP4, DEFB1, ALDH2, IL7R, TMEM14B, EAPP, PCK1, ACSM3, TNFRSF17, GUCY1A1, ERLIN2,
LCK, DEGS1, CD200, NSG1, NBL1, CCR2, XCL1, BEX4, KRT81, CD40, CYTIP, ABCC4, GPR183, CEACAM6, TRAT1, CLEC10A, RUNX3, ZNF586, TNFAIP8, HSD17B8, SLC7A7, OSTM1, PRKCQ, AKR7A3, KDM5D,
GZMB, IL2RB, S100A9, IGSF6, RASGRP1, NLRP2, IARS2, TMEM158, MYO1D, TIMM9, PLBD1, ZSCAN18, TGM2, TFEC, CITED2, RARRES2, NUDT9, GPR171, SERPINI1, CAPZA2, CDHR1, NIPSNAP2, RAB33A, AUTS2, LITAF,
MAD2L1, IFITM1, FCER1A, GATM, LDOC1, CD38, NELL2, C1QBP, DNASE1L3, CLC, CDH1, CCL19, CTSW, RARRES1, GBP1, OLFM4, GALNT3, LSM2, SRD5A1, LAMP3, C1orf115, EPHX1, TGFB1, MYCL, CSTA,
CD86, BTG3, LPXN, TCEAL9, STK17A, C1D, HCP5, SSBP3, GGH, RNF5, KYNU, TSPAN6, BBOX1, COX7B, ATP8A1, ECHDC3, SELENOT, B3GNT2, LACTB2, TMEM106C, RHOT1, MZB1, COQ2, SUB1, KLK7,
CD7, TNFAIP3, NPY, COMMD8, KLK5, CR2, ACE2, AFF1, FAM162A, UBE2N, ITGA8, CETN2, CD300A, TAX1BP3, PLCXD1, VCAM1, COMMD10, IRF4, PAK1, CCR7, LY96, CYBB, IVNS1ABP, MCUB, INAVA,
PSMB9, ZFP36L1, POLE2, PLAGL1, IMPA2, EAF2, TRIB2, AMIGO2, PAIP2B, EMX2, SLC2A4RG, TMX1, VAV3, CPA3, CCNA2, GPNMB, PRDX3, FGFR1, ARMCX2, TFPI2, LST1, ALG8, CHIT1, PHYH, ITGB7

Decreased expression (250):
MYBPC1, NFATC3, THBS4, PSMD4, TXLNA, DKK1, CCN2, TENT5A, ASPN, GABRP, ASS1, AKAP12, HSPA1A, SPINK1, MAOB, PLA2G2A, GAPDH, FABP4, RUNX1, CXCL8, NTRK2, MSX1, SERPINA1, APOD, MT1E,
STC2, GOLM1, AKR1C2, LOXL1, BMP2, MTUS1, TTN, SCRG1, DYNLL1, NOTCH2NLA, INSR, MGP, ISG15, CXCL14, OXTR, AKR1C1, SETD5, MECOM, TCIM, PDGFRL, IL17RB, ZNF423, GLUL, DMD, OXA1L,
KLHL41, SLC5A6, RFTN1, CLU, SLC7A11, GLA, TUBB2B, AK1, C1orf56, SAMD4A, TJP2, PROM1, PLTP, MYL1, IRS1, IGF2BP3, PTN, SORBS2, RAMP1, FHL1, SOX9, GPC3, AMDHD2, ASXL2, RGCC,
SCGB2A2, SRPX, SDC2, ECPAS, SLN, ABAT, TUBB4B, EMP1, LTF, C14orf132, G0S2, ACKR3, MYL2, PTGS2, DCLK1, RTN2, KLF4, CX3CR1, ECM1, DNMBP, CNTN1, F3, CIAO3, TPM3, TTR,
DLK1, DDAH1, PITX3, SLC39A14, RRP12, ITPKB, KRT23, SPP1, SERPINA5, CKM, CD14, GFAP, SMAD3, MT1M, PLXNA1, ACTA1, CDO1, C4BPA, BMP4, IFI27, OGN, LOX, NAV2, MBOAT7, EEF1A2,
PCOLCE, SWAP70, ANGPT2, STK39, POSTN, TNFRSF10B, ATP1A2, ANGPTL2, P3H1, CSRP3, NBPF10, SERPINA3, ORM1, XIC, IFI6, EPS8, LAMB3, OPHN1, TNNI2, MAB21L1, TUT7, PRRC2C, ALDH18A1, GOLGA8H, TESC,
U2AF1, ZBTB43, SOBP, CHST15, TCTN2, ZC3HAV1, KDELR3, LRRC17, CASP2, ABLIM1, LIPG, ACTN2, SYNE3, SERPINC1, ABHD3, SCGB2A1, MFAP2, CTNNA2, CES1, ZEB1, TPST1, PCDH9, LAMA2, MTCL1, IRS2,
DDX21, BRCA1, RRAGD, LPCAT1, HMOX1, ADAMTS5, SEC61A1, TEX10, VEGFD, ETNPPL, PTCH1, SLC7A1, DYNC1LI2, RNASET2, LCP1, ADCY9, FLNC, SYBU, TNNC2, HOMER1, HAMP, GOLGA8A, HEY1, TUBB3, MT1X,
PDE4DIP, ABHD2, HIP1R, PHLPP1, DTNA, TIMP4, BPIFA1, EFEMP1, CD55, BRD2, SPOCK1, PELI1, IRAK1, NSUN6, TP53BP2, PSMB7, CARD8, TWIST1, LPIN2, SPARCL1, KRT19, APOLD1, BAALC, ZNF160, CXCL2,
SLC16A6, GSN, AHSG, FADS3, H2BC12, SLC2A10, ATF4, CPE, OSR2, VTCN1, SLC2A6, STK25, ITGBL1, TNNI1, PSMB4, COL5A2, PEX2, PDLIM4, SYT1, PFN2, SYNM, WDR7, SLC6A1, ALB, CDK5RAP3

Gene list: KIR3DL3
Link: https://ncbi.nlm.nih.gov/gene/115653
